# BRD-K52800308_-666_A375_6.0_h_10.0_um

Organism: Homo sapiens
Source: Harmonizome dataset LINCS L1000 CMAP Signatures of Differentially Expressed Genes for Small Molecules
Set type: small molecule perturbation
Association: gene-small molecule associations by differential expression of gene following small molecule perturbation
Measurement: gene expression by L1000 assay

Increased expression (62):
1060P11.3 ADAM9 ADAMDEC1 AZGP1 BLNK BTG2 CA2 CD52 CD9 CFD CHI3L1 CILP CLIC4 COBLL1 COL1A2 CPA3 CPE CXCL9 CYBB DCN DEGS1 EIF5A ENC1 EPAS1 EXPH5
FILIP1L FZD5 GCLC GLUL GPNMB GREM1 HMOX1 IL1R1 KCNJ2 KMO MAN1A1 MAOB MME MMP9 MYH11 NOX4 NUPR1 OLFM4 PLPP3 PTGDS PTPRO RARRES1 S100A8 SERPINF1 SNX13
STS SULF1 TARP TPD52L1 TPSAB1 TRIM2 TXNRD1 VAMP1 VEGFA VTCN1 WFDC1 WNT5A

Decreased expression (34):
- DEFB1 (defensin beta 1)
- ARFIP2 (ARF interacting protein 2)
- IL1R2 (interleukin 1 receptor type 2)
- UBE2A (ubiquitin conjugating enzyme E2 A)
- TUBB (tubulin beta class I)
- BST2 (bone marrow stromal cell antigen 2)
- GNAS (GNAS complex locus)
- KRT10 (keratin 10)
- TSPAN3 (tetraspanin 3)
- MRPS16 (mitochondrial ribosomal protein S16)
- IFIT1 (interferon induced protein with tetratricopeptide repeats 1)
- S100A2 (S100 calcium binding protein A2)
- PGAM1 (phosphoglycerate mutase 1)
- LIG1 (DNA ligase 1)
- FABP7 (fatty acid binding protein 7)
- BEX1 (brain expressed X-linked 1)
- ANXA5 (annexin A5)
- MX2 (MX dynamin like GTPase 2)
- FLNB (filamin B)
- IGFBP4 (insulin like growth factor binding protein 4)
- SPTBN1 (spectrin beta, non-erythrocytic 1)
- MSLN (mesothelin)
- FKBP11 (FKBP prolyl isomerase 11)
- PRSS3 (serine protease 3)
- LAPTM4B (lysosomal protein transmembrane 4 beta)
- CDH2 (cadherin 2)
- TNIP1 (TNFAIP3 interacting protein 1)
- FABP5 (fatty acid binding protein 5)
- RPN2 (ribophorin II)
- CDA (cytidine deaminase)
- TCN1 (transcobalamin 1)
- IFI27 (interferon alpha inducible protein 27)
- PSPH (phosphoserine phosphatase)
- IMPDH2 (inosine monophosphate dehydrogenase 2)
